Organism: Homo sapiens
Source: Harmonizome dataset LINCS L1000 CMAP Signatures of Differentially Expressed Genes for Small Molecules
Set type: small molecule perturbation
Association: gene-small molecule associations by differential expression of gene following small molecule perturbation
Measurement: gene expression by L1000 assay

Increased expression (63):
PTPRO, KCNJ2, KRT23, FGFR2, SCD, ADAMDEC1, ALDH1A1, CCND2, ZNF91, TGFA, IGFBP7, DHRS2, PPP1R16B, ADGRF5, TRIM22, SPINT2, MSMO1, EPCAM, SPARCL1, RGCC, MGP, CPB1, CD24, HMGCS1, VTCN1,
CRYBG1, NT5E, ANXA1, IFITM3, KCNJ16, TM4SF1, QPCT, HOPX, ARHGAP29, SQLE, S100A8, LOC100505650, KRT5, EFEMP1, REG1A, 1060P11.3, MPZL2, NMU, ADIRF, IRAG2, PPP1R3C, TFAP2A, KRT19, LGR5, APOB,
CYP4B1, LMO2, JCHAIN, H2BC8, CYTIP, CD200, CD69, CRIM1, GASK1B, DNAJB6, STC1, MEF2C, LYZ

Decreased expression (28):
- ABCA5 (ATP binding cassette subfamily A member 5)
- AK1 (adenylate kinase 1)
- ALDH1A3 (aldehyde dehydrogenase 1 family member A3)
- ANXA6 (annexin A6)
- ARHGEF10 (Rho guanine nucleotide exchange factor 10)
- BAD (BCL2 associated agonist of cell death)
- BST2 (bone marrow stromal cell antigen 2)
- CDC42BPA (CDC42 binding protein kinase alpha)
- COASY (Coenzyme A synthase)
- DNAJC12 (DnaJ heat shock protein family (Hsp40) member C12)
- EFNB2 (ephrin B2)
- ENO1 (enolase 1)
- GAL (galanin and GMAP prepropeptide)
- HOXB6 (homeobox B6)
- LGALS3BP (galectin 3 binding protein)
- LIF (LIF interleukin 6 family cytokine)
- MAP1B (microtubule associated protein 1B)
- NBPF10 (NBPF member 10)
- PACSIN2 (protein kinase C and casein kinase substrate in neurons 2)
- PDHX (pyruvate dehydrogenase complex component X)
- PFKP (phosphofructokinase, platelet)
- PRKCA (protein kinase C alpha)
- TFAP2B (transcription factor AP-2 beta)
- TNC (tenascin C)
- TNFRSF10B (TNF receptor superfamily member 10b)
- TNIP1 (TNFAIP3 interacting protein 1)
- TSPAN3 (tetraspanin 3)
- TUBB2B (tubulin beta 2B class IIb)

Set: BRD-K91836367_-666_HA1E_6.0_h_10.0_um
